BRD-K49577636
Homo sapiens, Harmonizome dataset LINCS L1000 CMAP Chemical Perturbation Consensus Signatures

Set type: small molecule perturbation
Association: gene-small molecule associations by differential expression of gene following small molecule perturbation
Measurement: gene expression by L1000 assay

Increased expression (217):
FUCA1, ST14, LSR, BCORL1, OSGIN1, MAGED1, POLR2L, RALY, WBP1L, VWA5A, RHAG, CRAT, FAM171A1, PSMD13, UBE2S, PHKG2, CNNM4, GPX3, NOSIP, ING1, IP6K2, PRKCZ, CLTB, SIDT2, RAMP1,
YKT6, LRRFIP2, SOD1, NPC2, PCSK1N, MYL1, SIK3, SULT1A2, AMBRA1, KRT3, CHRNA10, RPL36, ZNF592, RETSAT, WIPI2, FOXJ1, TPSAB1, CD1C, TALDO1, UCP3, BBLN, FCGRT, TST, GLB1L2, IDH2,
POU2F2, GNAI2, COQ8A, AGAP2, NDUFV1, REEP2, TRAPPC9, VPS13D, SMOX, POR, PRUNE1, POLR2J, CORT, TSNAXIP1, PEX16, VILL, FURIN, DUSP8, AKAP3, NPHP4, RAD9A, ST7, GDAP1L1, HDC, CAPN9,
ITGB3, GPR143, MAX, NMB, SAT1, POP7, DYNLRB1, CRLF1, NDUFB11, NDUFS3, ARHGAP17, TM7SF2, PAX8, PINK1, GP1BA, KCNQ3, AHCY, DCUN1D2, RBM38, KIF1B, BCL7A, AP2S1, CPD, FAXDC2, USP11,
RAB20, EPN1, GNB5, LRCH4, ANKHD1, GALNT12, TUT1, SNIP1, PPP2R2D, MARCHF2, NSMF, MAP2K2, MNMIP1, ALPG, CS, PSMD3, THOC2, GPR137, TMEM164, VRK3, TOP1, DNAH7, ZNHIT1, ASAH1, ALOX12,
TXNIP, LTA4H, PGR, CEBPE, CEP131, RABAC1, ZDHHC14, CHIA, TESK2, DLST, APEH, SULT1A1, GIT1, TCAP, ZER1, NUDT18, UBE2V1, INF2, PRDX6, ARHGAP19, NENF, CRY2, NFKBIL1, PF4, DPP6,
SIAH2, NEDD8, SEMA6C, ATP13A2, SLC6A8, KCNE4, CAPN3, MS4A3, H2AX, BAMBI, VCPIP1, MYL3, BICRA, TRAPPC6A, TEKT2, ZBTB5, FAM53B, SPP1, PALM, MCOLN1, ALOX5, PRSS22, SPATA2L, TRANK1, RETREG1,
ACAA1, NCAM1, RUVBL2, NRDC, TENT5A, RPS28, SLC35A2, PLTP, PRKRIP1, KATNA1, TSPAN1, ADRA2C, PLEKHA4, FAM117A, USP19, NDUFA3, POLD2, LIM2, ATP5MF, CD14, ANXA11, KCNG2, TP53TG5, MED9, ARPC1A,
PLCH2, SETD1A, HPS1, THEMIS2, IFT122, ACVR2B, TAF15, PLA2G10, MAD1L1, STIMATE, GLUL, PQBP1, DHRS11, CHD8, PGD, PRSS23, PSMC1

Decreased expression (363):
CHRM3, RAP1A, TES, NEUROD4, LPAR2, PSMD5, TBR1, HECW1, FUT1, CETN3, DCC, GNAT2, AADAC, DELE1, TFAP2A, SMYD3, GABRR1, CYP3A7, IL36G, CMKLR2, SH3TC2, APOF, CCDC90B, CFHR4, PRR16,
FCN2, MTMR8, MEST, CRHBP, TAS2R8, GABRG2, CAPZA1, PSG9, PTH2R, APOBEC3A, DHODH, FCN3, SUPT7L, CYP39A1, AFM, KCNB2, OTC, NR1I3, PEX5L, HNRNPA2B1, GRM8, SEMG1, UPB1, HAO1, F9,
PAFAH1B1, PRKAR1A, CYP2C19, HNRNPH3, ELAVL2, GPR63, OGFOD1, ATP8A2, SLC10A1, HOXA2, ATG3, DUSP12, ATXN3L, C9, UBE3B, SDAD1, PXDN, TNNI3K, ERBIN, ZFP69B, AKR1D1, MBL2, ANAPC13, SRP9, OPRPN,
GABRA4, NEMF, HERC2P3, XRCC2, SLC35A5, DSG2, OR12D3, PRR15L, RPP40, LPAL2, LECT2, UMPS, ADGRA2, TRA2B, CYP3A43, CNPY3, TNIP3, PDE4C, CACNA2D1, DCAF16, CYP4A11, CCL16, CDH18, KHDRBS2, PTPRZ1,
KCNA1, MCFD2, C5, UFM1, RRP15, ATP5PB, NEUROD2, DAB1, KCNK3, TRMT61B, SH2D3C, CCDC91, C6orf15, FGF12, GABRA3, RAN, ACTL6A, WDR3, ZNF611, TLL1, PDE6H, MTERF3, FANCL, ATP11B, ESRRG,
TRPC3, BHMT, ZGPAT, TAT, SULT2A1, C8A, MAK16, IGFBP7, HPR, EN1, LIN7C, GRIN2A, NOL10, AMIGO2, BCHE, SUPT3H, FOXF1, RIC3, GLP2R, ARL15, APCS, TMA16, NARS2, GTF2H3, AKR1C4,
C17orf75, RO60, NREP, DYM, NDUFAF4, DDX19A, SLC38A4, PLG, CNGB1, MMACHC, MRPL3, SCN8A, HTR1F, SLC16A2, GAS2, DEK, PTPN11, SLC2A2, DUSP6, PAK2, DDX17, MUC7, ELOVL6, KCTD3, HTN1,
TMOD2, PMCHL1, ACKR5, PLA2G2F, TTPA, F8, PREX2, PODNL1, BRIX1, CYP1A2, SEH1L, DPYD, ANO1, TMEM268, RCAN2, KRTAP9-9, GIMAP6, F12, SPRY4, ATG10, C8B, MRPS18C, CASD1, LRTM1, EFR3B,
GRIK3, TAS2R16, TCF21, DCHS1, FETUB, CMA1, ALPK1, NRG1, CYP4B1, DDX5, IFNA5, HNRNPH1, UTP25, SCRN3, FBXW2, EIF4G2, MTRR, KNG1, SEMG2, G6PC1, UGT2B4, VTN, AKAP6, CHRND, FAM86B1,
LOC730101, POLR1B, HTR2A, WSCD2, AMELY, WNT2B, CFHR5, MTMR7, PPP1R11, SLCO1B1, NAB1, LPA, NALF1, FBXL5, USP27X, IL1A, AKT3, ARSJ, HEXA-AS1, CHD9, SS18, SMYD2, NEK1, PSG1, CDH7,
NEUROD1, ABCA6, IGFBP4, TASL, PIGV, MED20, SPRYD7, HOXA7, TAF1B, FCGR3B, HNRNPK, ARF6, PON1, PPFIA2, CRYGA, NPC1L1, GJB4, CRISP2, KDR, TLR6, STK10, REEP1, ARGLU1, ZNF280D, RIOX2,
RASIP1, NABP1, LRRC37A3, NCOA2, CYLC2, ASB9, HTN3, PTPRG, TAAR3P, KIAA0408, PMCH, ADRA1D, CFHR2, ADAM23, AP5M1, NPR3, EIF4E, MARCKS, ADGRE2, HOXA4, BPNT1, PRR4, UBE2K, RIT2, SLCO1B3,
TNFAIP1, MMP27, RABIF, GYS2, PCMTD2, MTX2, ZNF214, B3GALT2, MAGOHB, CST1, ZNF160, GSTA3, AGFG2, NUP153, GNG12, MCCC2, DDX47, ZNF287, CCDC102B, FOXD2, TLR5, CCDC144A, ACTR3, SPATA6L, KAT2B,
EIF3J, SLC25A24, ADH5, ZNF407, IL20RA, CLEC4E, CXXC4, SLC4A7, RBFOX2, TXNL4B, PLS3, VENTXP1, NOX3, CALD1, ZNF141, ADAMTS20, YTHDC2, VNN2, VGLL3, ANGPTL3, ZSCAN9, PSMD7, CACNA1A, MAP3K20, CARD10,
MAN1A2, CAMSAP2, FAM234B, GALNT8, PID1, NPTX1, IL27RA, AFAP1, SPG11, CTPS1, KCNJ2, EFCC1, ERBB3
